# BRD-K55187425_ON-01910_HA1E_24_h_1.11_um

Organism: Homo sapiens
Source: Harmonizome dataset LINCS L1000 CMAP Signatures of Differentially Expressed Genes for Small Molecules
Set type: small molecule perturbation
Association: gene-small molecule associations by differential expression of gene following small molecule perturbation
Measurement: gene expression by L1000 assay

Increased expression (43):
- 1060P11.3
- BAG3 (BAG cochaperone 3)
- CEBPA (CCAAT enhancer binding protein alpha)
- CHI3L1 (chitinase 3 like 1)
- CILP (cartilage intermediate layer protein)
- COL10A1 (collagen type X alpha 1 chain)
- CSRP1 (cysteine and glycine rich protein 1)
- CXCL1 (C-X-C motif chemokine ligand 1)
- CXCL8 (C-X-C motif chemokine ligand 8)
- DUSP6 (dual specificity phosphatase 6)
- EIF4G1 (eukaryotic translation initiation factor 4 gamma 1)
- ENC1 (ectodermal-neural cortex 1)
- EREG (epiregulin)
- FABP4 (fatty acid binding protein 4)
- FKBP11 (FKBP prolyl isomerase 11)
- FOSL1 (FOS like 1, AP-1 transcription factor subunit)
- GDPD5 (glycerophosphodiester phosphodiesterase domain containing 5)
- H1-2 (H1.2 linker histone, cluster member)
- H2AC6 (H2A clustered histone 6)
- H2BC12 (H2B clustered histone 12)
- H2BC12L (H2B clustered histone 12 like)
- H2BC5 (H2B clustered histone 5)
- H2BC6 (H2B clustered histone 6)
- H2BC7 (H2B clustered histone 7)
- H2BC8 (H2B clustered histone 8)
- IGHM (immunoglobulin heavy constant mu)
- IGKC (immunoglobulin kappa constant)
- IGKV1-5 (immunoglobulin kappa variable 1-5)
- IGL (immunoglobulin lambda locus)
- LAMA4 (laminin subunit alpha 4)
- LMO2 (LIM domain only 2)
- LTF (lactotransferrin)
- MECOM (MDS1 and EVI1 complex locus)
- MMP1 (matrix metallopeptidase 1)
- PNP (purine nucleoside phosphorylase)
- POSTN (periostin)
- POU2AF1 (POU class 2 homeobox associating factor 1)
- PTX3 (pentraxin 3)
- STX1A (syntaxin 1A)
- TEX10 (testis expressed 10)
- TF (transferrin)
- TFPI (tissue factor pathway inhibitor)
- WT1 (WT1 transcription factor)

Decreased expression (65):
- ACP3 (acid phosphatase 3)
- AKR1C3 (aldo-keto reductase family 1 member C3)
- BEX1 (brain expressed X-linked 1)
- C14orf132 (chromosome 14 open reading frame 132)
- CADM1 (cell adhesion molecule 1)
- CALD1 (caldesmon 1)
- CAMK2N1 (calcium/calmodulin dependent protein kinase II inhibitor 1)
- CD24 (CD24 molecule)
- CDC25B (cell division cycle 25B)
- CDK1 (cyclin dependent kinase 1)
- CEACAM6 (CEA cell adhesion molecule 6)
- CSRP2 (cysteine and glycine rich protein 2)
- CXCL12 (C-X-C motif chemokine ligand 12)
- DEGS1 (delta 4-desaturase, sphingolipid 1)
- DNAJB1 (DnaJ heat shock protein family (Hsp40) member B1)
- DST (dystonin)
- EPHA3 (EPH receptor A3)
- EPHX1 (epoxide hydrolase 1)
- ERG28 (ergosterol biosynthesis 28 homolog)
- FLNA (filamin A)
- FLRT3 (fibronectin leucine rich transmembrane protein 3)
- FZD7 (frizzled class receptor 7)
- GPNMB (glycoprotein nmb)
- GSTM3 (glutathione S-transferase mu 3)
- GULP1 (GULP PTB domain containing engulfment adaptor 1)
- HLA-B (major histocompatibility complex, class I, B)
- HOXA10 (homeobox A10)
- HPGD (15-hydroxyprostaglandin dehydrogenase)
- IGFBP3 (insulin like growth factor binding protein 3)
- IGFBP5 (insulin like growth factor binding protein 5)
- KCNMA1 (potassium calcium-activated channel subfamily M alpha 1)
- LUM (lumican)
- MAP1B (microtubule associated protein 1B)
- MATN2 (matrilin 2)
- MFAP4 (microfibril associated protein 4)
- MID1 (midline 1)
- MLLT11 (MLLT11 transcription factor 7 cofactor)
- MSMO1 (methylsterol monooxygenase 1)
- MYL9 (myosin light chain 9)
- MYLK (myosin light chain kinase)
- NAV2 (neuron navigator 2)
- NDRG1 (N-myc downstream regulated 1)
- NME4 (NME/NM23 nucleoside diphosphate kinase 4)
- NREP (neuronal regeneration related protein)
- OLFML3 (olfactomedin like 3)
- PENK (proenkephalin)
- PLCB4 (phospholipase C beta 4)
- PMEPA1 (prostate transmembrane protein, androgen induced 1)
- PTN (pleiotrophin)
- PTP4A3 (protein tyrosine phosphatase 4A3)
- QPCT (glutaminyl-peptide cyclotransferase)
- SFRP1 (secreted frizzled related protein 1)
- SLC27A2 (solute carrier family 27 member 2)
- SLC7A5 (solute carrier family 7 member 5)
- SPINT2 (serine peptidase inhibitor, Kunitz type 2)
- SRRM2 (serine/arginine repetitive matrix 2)
- SV2A (synaptic vesicle glycoprotein 2A)
- SYT1 (synaptotagmin 1)
- TACSTD2 (tumor associated calcium signal transducer 2)
- TBX3 (T-box transcription factor 3)
- TM7SF2 (transmembrane 7 superfamily member 2)
- TOP2A (DNA topoisomerase II alpha)
- TPD52L1 (TPD52 like 1)
- WDTC1 (WD and tetratricopeptide repeats 1)
- WFDC2 (WAP four-disulfide core domain 2)
